Gene list: BRD-K56411643_-666_MCF7_6.0_h_10.0_um
Species: Homo sapiens
Database: Harmonizome dataset LINCS L1000 CMAP Signatures of Differentially Expressed Genes for Small Molecules
Set type: small molecule perturbation
Association: gene-small molecule associations by differential expression of gene following small molecule perturbation
Measurement: gene expression by L1000 assay

Increased expression (69):
- MT1M (metallothionein 1M)
- NFIL3 (nuclear factor, interleukin 3 regulated)
- ASNS (asparagine synthetase (glutamine-hydrolyzing))
- NQO2 (N-ribosyldihydronicotinamide:quinone dehydrogenase 2)
- HERPUD1 (homocysteine inducible ER protein with ubiquitin like domain 1)
- NAMPT (nicotinamide phosphoribosyltransferase)
- IL1R2 (interleukin 1 receptor type 2)
- AKR1C1 (aldo-keto reductase family 1 member C1)
- SLC1A4 (solute carrier family 1 member 4)
- HSPA1A (heat shock protein family A (Hsp70) member 1A)
- DNAJB1 (DnaJ heat shock protein family (Hsp40) member B1)
- ME1 (malic enzyme 1)
- 1060P11.3
- SERPINH1 (serpin family H member 1)
- SLC3A2 (solute carrier family 3 member 2)
- CTH (cystathionine gamma-lyase)
- DDIT3 (DNA damage inducible transcript 3)
- VEGFA (vascular endothelial growth factor A)
- ALDH3A1 (aldehyde dehydrogenase 3 family member A1)
- PGD (phosphogluconate dehydrogenase)
- SLC7A8 (solute carrier family 7 member 8)
- CXCL8 (C-X-C motif chemokine ligand 8)
- NQO1 (NAD(P)H quinone dehydrogenase 1)
- FN1 (fibronectin 1)
- STC2 (stanniocalcin 2)
- ADM (adrenomedullin)
- KYNU (kynureninase)
- AKR1B10 (aldo-keto reductase family 1 member B10)
- PIR (pirin)
- ABHD4 (abhydrolase domain containing 4, N-acyl phospholipase B)
- SLC7A11 (solute carrier family 7 member 11)
- SHMT2 (serine hydroxymethyltransferase 2)
- CD55 (CD55 molecule (Cromer blood group))
- LGALS2 (galectin 2)
- BTG1 (BTG anti-proliferation factor 1)
- TXNL4B (thioredoxin like 4B)
- LOX (lysyl oxidase)
- LPAR2 (lysophosphatidic acid receptor 2)
- ATF3 (activating transcription factor 3)
- PPP1R15A (protein phosphatase 1 regulatory subunit 15A)
- HMOX1 (heme oxygenase 1)
- FTH1 (ferritin heavy chain 1)
- G6PD (glucose-6-phosphate dehydrogenase)
- PHLDA1 (pleckstrin homology like domain family A member 1)
- KDM5D (lysine demethylase 5D)
- CBR3 (carbonyl reductase 3)
- AKR1C3 (aldo-keto reductase family 1 member C3)
- DDIT4 (DNA damage inducible transcript 4)
- IER5 (immediate early response 5)
- PCK2 (phosphoenolpyruvate carboxykinase 2, mitochondrial)
- MYC (MYC proto-oncogene, bHLH transcription factor)
- RGCC (regulator of cell cycle)
- MUC4 (mucin 4, cell surface associated)
- AKR1C2 (aldo-keto reductase family 1 member C2)
- TXNRD1 (thioredoxin reductase 1)
- FOSL1 (FOS like 1, AP-1 transcription factor subunit)
- CD163 (CD163 molecule)
- SPRED2 (sprouty related EVH1 domain containing 2)
- KDM3A (lysine demethylase 3A)
- HSPA6 (heat shock protein family A (Hsp70) member 6)
- GCLM (glutamate-cysteine ligase modifier subunit)
- GABARAPL1 (GABA type A receptor associated protein like 1)
- SLC7A7 (solute carrier family 7 member 7)
- TRIB3 (tribbles pseudokinase 3)
- HCAR3 (hydroxycarboxylic acid receptor 3)
- GULP1 (GULP PTB domain containing engulfment adaptor 1)
- DUSP1 (dual specificity phosphatase 1)
- PLPP3 (phospholipid phosphatase 3)
- TSC22D3 (TSC22 domain family member 3)

Decreased expression (29):
ADAMTS1, AGT, AMD1, ARL6IP5, B3GNT1, CCNE2, CCNF, EI24, ENC1, FAM107A, FHL1, GPD1L, GPX1, GUCY1A1, HES1, LAPTM4B, NFIB, PRKCD, SDC2, SFTPA2, SFTPB, SOX4, TARP, TCIM, TFPI2,
TFRC, TGFBR3, TSEN2, TSLIG3A
